# GLA

Organism: Homo sapiens
Source: Harmonizome dataset CM4AI KOLF21J CRISPRi Gene Perturbation Atlas
Set type: gene perturbation
Association: gene-gene perturbation associations by differential expression of gene A following perturbation of gene B
Measurement: gene expression by RNA-seq

galactosidase, alpha. This gene encodes a homodimeric glycoprotein that hydrolyses the terminal alpha-galactosyl moieties from glycolipids and glycoproteins. This enzyme predominantly hydrolyzes ceramide trihexoside, and it can catalyze the hydrolysis of melibiose into galactose and glucose. A variety of mutations in this gene affect the synthesis, processing, and stability of this enzyme, which causes Fabry disease, a rare lysosomal storage disorder that results from a failure to catabolize alpha-D-galactosyl glycolipid moieties. [provided by RefSeq, Jul 2008] (NCBI Entrez Gene Database, 2717)

Increased expression (232):
FPR2, CD1D, CD209, PGAM4, DNASE1L3, TNNI1, SSTR1, HORMAD1, SIRPB2, CXorf65, GSTM5, IGFL3, SDR9C7, USH1G, FER1L6, XPNPEP2, TMPRSS11D, HLX, UPK3B, ELF5, MYO7B, PARP3, PPP3R2, SLC15A5, ASB17,
TAS2R1, PRDM1, GAD1, NWD1, FAM161B, VENTX, HRG, TWIST1, GRM2, PSD4, RDH16, CPLX4, GALR3, TNFSF10, POSTN, GADL1, NOTUM, GUCY2F, C1orf146, LONRF3, PNOC, MYO1G, MRC1, NLRP4, CATSPERT,
GK3, VEGFD, PLAAT4, TCIM, ODAD1, VSIR, TENT2, SELE, ARX, MT3, CFAP157, DIPK1C, SPMAP1, SPATA31H1, PNMA6F, CPNE8-AS1, CIMAP1D, INSYN1, CBLL2, CCNP, CHCT1, ELOA2, MYH3, KRT86, SPRR2F,
GSC, CCR8, APOBEC4, MIA, LRIT2, TMEM236, FCER2, OR8D4, ITK, TRIM67, C6, VCX3B, MLN, ASB4, WNT16, GATA4, MLANA, PCDHGC4, GDF9, SHC4, STARD6, ARHGAP15, PVRIG, EDN3, CCDC27,
MUCL1, BCO1, RRH, MS4A7, IL1A, SEC14L3, PCDH12, PLA1A, CLEC4G, CLEC4C, LDLRAD2, CPA2, AQP6, ARR3, CLRN2, CXCR4, CTAGE9, KLF1, EMX2, SLC6A13, EGR2, TEX12, LY6G6D, IGIP, SERPINB8,
IL26, CASQ2, LMX1B, FKBP1C, TTC24, BTG4, CLEC1B, SEL1L2, PSG7, MUC7, IL9R, STX11, RUSC1, DPRX, DLX2, GPR61, DEXI, LHX3, GOLGA8H, RAD21L1, STAB1, ITGBL1, A3GALT2, SDSL, CIDEA,
IFNK, TOPAZ1, CLCNKB, CD86, CD80, NUTM2D, FNDC9, EPX, BRDT, IL17C, MR1, RORC, POPDC2, CLIC5, ADAM29, TMEM213, PSMA8, PLCL1, PCDHA13, CCDC68, TMSB4X, REV1, GSTZ1, DDA1, FPGT,
GRIN3A, RIPK2, MYOF, CRCP, TUBD1, FAABTP, CYB561A3, DACH1, CHRM2, GANAB, TP63, RNF17, MTRES1, CRYZL1, ADAM22, PATJ, IRX3, INPP5E, ISYNA1, JUND, ULK1, NR1H2, RPS19, REDIC1, EMC6,
NFE2L1, CARD14, CHCHD10, RBM8A, GALNT6, PDSS1, POU3F4, NUCB1, MYO9B, H2AZ1, SEZ6L, PYCARD, RBM44, NTSR1, BRINP3, FZD2, RPL7A, DMAC1, TWIST2, SEC14L2, MRRF, TATDN3, CCDC127, DNAJC4, POLR2F,
RHOQ, RGS7BP, ANXA9, RPLP2, TPGS2, NCAPG, SMARCAL1

Decreased expression (117):
- C2CD2L (C2CD2 like)
- PEX5 (peroxisomal biogenesis factor 5)
- GPR18 (G protein-coupled receptor 18)
- SAXO1 (stabilizer of axonemal microtubules 1)
- SLC9A2 (solute carrier family 9 member A2)
- P2RY8 (P2Y receptor family member 8)
- AKAP6 (A-kinase anchoring protein 6)
- LDHD (lactate dehydrogenase D)
- ADPRHL1 (ADP-ribosylhydrolase like 1)
- JAG2 (jagged canonical Notch ligand 2)
- P4HA1 (prolyl 4-hydroxylase subunit alpha 1)
- NDUFB7 (NADH:ubiquinone oxidoreductase subunit B7)
- ACSS1 (acyl-CoA synthetase short chain family member 1)
- PANX2 (pannexin 2)
- GAL3ST3 (galactose-3-O-sulfotransferase 3)
- SLC22A25 (solute carrier family 22 member 25)
- RTL5 (retrotransposon Gag like 5)
- CCDC63 (coiled-coil domain containing 63)
- GSTM2 (glutathione S-transferase mu 2)
- C6orf58 (chromosome 6 open reading frame 58)
- NPIPB7 (nuclear pore complex interacting protein family member B7)
- GNRH1 (gonadotropin releasing hormone 1)
- H4C12 (H4 clustered histone 12)
- TLDC2 (TBC/LysM-associated domain containing 2)
- CNDP1 (carnosine dipeptidase 1)
- GRM6 (glutamate metabotropic receptor 6)
- SYNPO2L (synaptopodin 2 like)
- OSGIN1 (oxidative stress induced growth inhibitor 1)
- GGACT (gamma-glutamylamine cyclotransferase)
- OR2A14 (olfactory receptor family 2 subfamily A member 14)
- S1PR5 (sphingosine-1-phosphate receptor 5)
- IL6 (interleukin 6)
- TMEM179 (transmembrane protein 179)
- PRDM6 (PR/SET domain 6)
- SIX1 (SIX homeobox 1)
- MGAM (maltase-glucoamylase)
- ST6GALNAC1 (ST6 N-acetylgalactosaminide alpha-2,6-sialyltransferase 1)
- TINAGL1 (tubulointerstitial nephritis antigen like 1)
- CCDC92B (coiled-coil domain containing 92B)
- IP6K3 (inositol hexakisphosphate kinase 3)
- HSF5 (heat shock transcription factor 5)
- SLC28A1 (solute carrier family 28 member 1)
- CYP2J2 (cytochrome P450 family 2 subfamily J member 2)
- LRRC38 (leucine rich repeat containing 38)
- GPR150 (G protein-coupled receptor 150)
- MDGA1 (MAM domain containing glycosylphosphatidylinositol anchor 1)
- TTC29 (tetratricopeptide repeat domain 29)
- NTF4 (neurotrophin 4)
- AMN (amnion associated transmembrane protein)
- GRK7 (G protein-coupled receptor kinase 7)
- AOC3 (amine oxidase copper containing 3)
- ETNPPL (ethanolamine-phosphate phospho-lyase)
- MST1 (macrophage stimulating 1)
- TYRO3 (TYRO3 protein tyrosine kinase)
- GRIP1 (glutamate receptor interacting protein 1)
- DDX42 (DEAD-box helicase 42)
- TBC1D13 (TBC1 domain family member 13)
- AGER (advanced glycosylation end-product specific receptor)
- NTPCR (nucleoside-triphosphatase, cancer-related)
- LRRC75A (leucine rich repeat containing 75A)
- SPAG1 (sperm associated antigen 1)
- ZNF527 (zinc finger protein 527)
- ZNF696 (zinc finger protein 696)
- CFAP43 (cilia and flagella associated protein 43)
- PPP2R5B (protein phosphatase 2 regulatory subunit B'beta)
- DAD1 (defender against cell death 1)
- TNS2 (tensin 2)
- DCAF15 (DDB1 and CUL4 associated factor 15)
- CXCL17 (C-X-C motif chemokine ligand 17)
- HNRNPH2 (heterogeneous nuclear ribonucleoprotein H2)
- ARRDC1 (arrestin domain containing 1)
- SLC39A13 (solute carrier family 39 member 13)
- CTDSP1 (CTD small phosphatase 1)
- TMX2 (thioredoxin related transmembrane protein 2)
- DEGS1 (delta 4-desaturase, sphingolipid 1)
- PAIP2 (poly(A) binding protein interacting protein 2)
- FANCD2 (FA complementation group D2)
- CEP126 (centrosomal protein 126)
- CA8 (carbonic anhydrase 8 (inactive))
- CACNA2D3 (calcium voltage-gated channel auxiliary subunit alpha2delta 3)
- DDIT4L (DNA damage inducible transcript 4 like)
- MED6 (mediator complex subunit 6)
- COQ6 (coenzyme Q6, monooxygenase)
- DNAAF3 (dynein axonemal assembly factor 3)
- FRAT1 (FRAT regulator of Wnt signaling pathway 1)
- CCT7 (chaperonin containing TCP1 subunit 7)
- MINAR1 (membrane integral NOTCH2 associated receptor 1)
- DSCAM (DS cell adhesion molecule)
- MFNG (MFNG O-fucosylpeptide 3-beta-N-acetylglucosaminyltransferase)
- NEIL2 (nei like DNA glycosylase 2)
- POLR3E (RNA polymerase III subunit E)
- TMEM14A (transmembrane protein 14A)
- ZMAT1 (zinc finger matrin-type 1)
- FHIP1A (FHF complex subunit HOOK interacting protein 1A)
- CTDNEP1 (CTD nuclear envelope phosphatase 1)
- ZNF808 (zinc finger protein 808)
- USO1 (USO1 vesicle transport factor)
- XKR6 (XK related 6)
- GAPVD1 (GTPase activating protein and VPS9 domains 1)
- DST (dystonin)
- FKBP7 (FKBP prolyl isomerase 7)
- MOSPD3 (motile sperm domain containing 3)
- RHOBTB1 (Rho related BTB domain containing 1)
- CD276 (CD276 molecule)
- PNKP (polynucleotide kinase 3'-phosphatase)
- RNF34 (ring finger protein 34)
- POLDIP3 (DNA polymerase delta interacting protein 3)
- COL4A5 (collagen type IV alpha 5 chain)
- FRMD6 (FERM domain containing 6)
- GPR161 (G protein-coupled receptor 161)
- AMPH (amphiphysin)
- CCT6B (chaperonin containing TCP1 subunit 6B)
- BRAT1 (BRCA1 associated ATM activator 1)
- ONECUT1 (one cut homeobox 1)
- SAMSN1 (SAM domain, SH3 domain and nuclear localization signals 1)
- CERS6 (ceramide synthase 6)
- ZSCAN18 (zinc finger and SCAN domain containing 18)
